Organism: Homo sapiens
Source: Enrichr library LINCS L1000 Chem Pert
Set type: genes differentially expressed after treatment with a drug or compound
Resource: https://clue.io/

Up-regulated or higher (86):
ABCA5, ABCA6, ABHD2, ADAM11, ADCY2, ADH5, ALX3, ANKRA2, ANP32A, AP2S1, APOE, ARHGAP25, ASMTL-AS1, ASRGL1, ATP2B1, BAHCC1, BHLHE40, BMP3, BTF3P11, C2CD5, CA4, CD40, CDH3, CHRNA5, CIB2,
COL8A2, CPA4, CTBP2, CTF1, DCAF10, DDX6, DPP6, EMX1, ERLIN1, FAM149B1, FBXO9, FERRY3, GRID2, GYS1, HDAC6, HECW1, HLA-DMA, HNF4G, HSD17B11, HSF1, KIF2C, KIF5C, LINC01565, LPGAT1, MNAT1,
MVB12B, NCK2, NRF1, PDX1, PKLR, PLXDC1, PLXNA1, PODNL1, PODXL, POLR3F, RBM15B, RFX1, RNASEH2A, RPL18, RPL37, RRP8, RUVBL1, SH3BP5, SLC27A3, SLC30A10, SLC38A6, SLC38A7, SMC1A, SMNDC1, SNCA,
SOX11, SPINK2, SQLE, SRGN, SSTR3, STK38, TACC2, TRIM13, UBE2C, UBQLN2, UTP25

Down-regulated or lower (103):
- BNC2 (basonuclin zinc finger protein 2)
- MCOLN1 (mucolipin TRP cation channel 1)
- NRG1 (neuregulin 1)
- NRXN2 (neurexin 2)
- AK2 (adenylate kinase 2)
- ENPP1 (ectonucleotide pyrophosphatase/phosphodiesterase 1)
- OGDH (oxoglutarate dehydrogenase)
- GTF2H3 (general transcription factor IIH subunit 3)
- CCL22 (C-C motif chemokine ligand 22)
- ATP8B2 (ATPase phospholipid transporting 8B2)
- DFFB (DNA fragmentation factor subunit beta)
- IFT122 (intraflagellar transport 122)
- DCK (deoxycytidine kinase)
- DPYD (dihydropyrimidine dehydrogenase)
- KRT31 (keratin 31)
- ADRA1A (adrenoceptor alpha 1A)
- ITIH4 (inter-alpha-trypsin inhibitor heavy chain 4)
- XK (X-linked Kx blood group antigen, Kell and VPS13A binding protein)
- CCNC (cyclin C)
- RPP38 (ribonuclease P/MRP subunit p38)
- GRN (granulin precursor)
- APOE (apolipoprotein E)
- POP4 (POP4 ribonuclease P/MRP subunit)
- GAPDH (glyceraldehyde-3-phosphate dehydrogenase)
- CYP2E1 (cytochrome P450 family 2 subfamily E member 1)
- APEH (acylaminoacyl-peptide hydrolase)
- BTD (biotinidase)
- KAZN (kazrin, periplakin interacting protein)
- CHRDL1 (chordin like 1)
- APBB2 (amyloid beta precursor protein binding family B member 2)
- GPRASP3 (G protein-coupled receptor associated sorting protein family member 3)
- JMJD7 (jumonji domain containing 7)
- CD3E (CD3 epsilon subunit of T-cell receptor complex)
- TIPARP (TCDD inducible poly(ADP-ribose) polymerase)
- KLHL20 (kelch like family member 20)
- HNRNPH2 (heterogeneous nuclear ribonucleoprotein H2)
- ANGEL2 (angel homolog 2)
- CLCNKB (chloride voltage-gated channel Kb)
- AKTIP (AKT interacting protein)
- CDK16 (cyclin dependent kinase 16)
- ICAM2 (intercellular adhesion molecule 2)
- CACYBP (calcyclin binding protein)
- DNAJC9 (DnaJ heat shock protein family (Hsp40) member C9)
- KRAS (KRas proto-oncogene, GTPase)
- DNAH3 (dynein axonemal heavy chain 3)
- TAFAZZIN (tafazzin, phospholipid-lysophospholipid transacylase)
- GNB5 (G protein subunit beta 5)
- BBIP1 (BBSome interacting protein 1)
- LRRC14 (leucine rich repeat containing 14)
- TRIM2 (tripartite motif containing 2)
- DSCR4 (Down syndrome critical region 4)
- C19orf53 (chromosome 19 open reading frame 53)
- TLR5 (toll like receptor 5)
- ADAM17 (ADAM metallopeptidase domain 17)
- GMNN (geminin DNA replication inhibitor)
- STIMATE (STIM activating enhancer)
- CDC14B (cell division cycle 14B)
- DNMT1 (DNA methyltransferase 1)
- CYP4B1 (cytochrome P450 family 4 subfamily B member 1)
- NR3C1 (nuclear receptor subfamily 3 group C member 1)
- ADAM18 (ADAM metallopeptidase domain 18)
- ACOX1 (acyl-CoA oxidase 1)
- ACTN2 (actinin alpha 2)
- CPA2 (carboxypeptidase A2)
- ALG6 (ALG6 alpha-1,3-glucosyltransferase)
- FLAD1 (flavin adenine dinucleotide synthetase 1)
- CHML (CHM like Rab escort protein)
- HAVCR1 (hepatitis A virus cellular receptor 1)
- ABHD2 (abhydrolase domain containing 2, acylglycerol lipase)
- PTPRF (protein tyrosine phosphatase receptor type F)
- NKAPD1 (NKAP domain containing 1)
- COPZ1 (coat protein complex I subunit zeta 1)
- BMP8A (bone morphogenetic protein 8a)
- NAXD (NAD(P)HX dehydratase)
- DCAF8 (DDB1 and CUL4 associated factor 8)
- GID8 (GID complex subunit 8 homolog)
- MPP3 (MAGUK p55 scaffold protein 3)
- PNMA2 (PNMA family member 2)
- CASKIN2 (CASK interacting protein 2)
- ANKRD26 (ankyrin repeat domain 26)
- GTF2E2 (general transcription factor IIE subunit 2)
- DKFZP434A062 (uncharacterized LOC26102)
- IL16 (interleukin 16)
- SPDL1 (spindle apparatus coiled-coil protein 1)
- XBP1 (X-box binding protein 1)
- ACAA2 (acetyl-CoA acyltransferase 2)
- BCAT2 (branched chain amino acid transaminase 2)
- BATF (basic leucine zipper ATF-like transcription factor)
- DNPH1 (2'-deoxynucleoside 5'-phosphate N-hydrolase 1)
- ATP5MJ (ATP synthase membrane subunit j)
- CA12 (carbonic anhydrase 12)
- CCDC25 (coiled-coil domain containing 25)
- CLEC16A (C-type lectin domain containing 16A)
- PRKCI (protein kinase C iota)
- ARHGAP28 (Rho GTPase activating protein 28)
- DSG2 (desmoglein 2)
- BCLAF1 (BCL2 associated transcription factor 1)
- HADHA (hydroxyacyl-CoA dehydrogenase trifunctional multienzyme complex subunit alpha)
- DYRK2 (dual specificity tyrosine phosphorylation regulated kinase 2)
- CBFA2T2 (CBFA2/RUNX1 partner transcriptional co-repressor 2)
- COX7C (cytochrome c oxidase subunit 7C)
- DCAF11 (DDB1 and CUL4 associated factor 11)
- NOTCH1 (notch receptor 1)

Set: CPC001 HA1E 24H-src kinase inhibitor ii-10.0
